Organism: Homo sapiens
Source: Harmonizome dataset Carcinogenome Chemical Perturbation Carcinogenicity Signatures
Set type: small molecule perturbation
Association: gene-small molecule perturbation associations by differential expression of gene following small molecule perturbation
Measurement: gene expression by L1000 assay

Increased expression (9):
MAMLD1, BNIP3, BNIP3L, SPAG4, KDM3A, ANO10, ALPK1, P4HA1, P4HA2

Decreased expression (8):
FAIM CCDC86 ALDH1A1 CEBPZ FBXL12 TUBB6 RAB4A FOXJ3

Gene set: CRCGN015_HEPG2_48H:N15
cobalt sulfate heptahydrate 11.14 um perturbation at 48 h in HEPG2 (Carcinogenome)
